Gene list: BRD-K96970199
Species: Homo sapiens
Database: Harmonizome dataset LINCS L1000 CMAP Chemical Perturbation Consensus Signatures
Set type: small molecule perturbation
Association: gene-small molecule associations by differential expression of gene following small molecule perturbation
Measurement: gene expression by L1000 assay

Increased expression (201):
PSMG1, SYNJ2, RBM12B, RIOX2, BICD1, PKM, BCAT1, PURA, SAP30L-AS1, LRP6, ECHDC1, MAPK1IP1L, RABGAP1, SPIN1, LRRC2, CCND1, HEG1, PUM2, TLR7, OXTR, PFN2, MAP4K5, RUFY3, ALDH7A1, SMAD4,
AKAP1, HS3ST3A1, DNAAF2, LTBP2, PDP1, DPYSL3, NR1D2, JRKL, NOAZFP, CREB1, NEK7, TSPYL5, HDGFL3, EXOC5, ELK4, KPNA2, CHD9, TREM1, RNF19A, TSEN2, MGAT2, BACE1, ORC2, TYW2, KTN1,
COL8A1, AZIN1, PRRX1, DARS1, SMG1, EIF3M, ZEB1, GAL3ST4, RAB14, AP5M1, MFAP5, CMAHP, TMX1, EBAG9, TPM4, RAD21, ZC2HC1A, NSUN6, RFX7, NPAS3, CAMSAP1, MMACHC, COL11A1, RAP1A, OXSR1,
LOXL1, UBASH3A, PRR16, TCEA1, CUEDC1, KRT24, E2F5, STARD7, IL15, FZD3, CNIH1, SCAMP1, ASXL2, NEMF, ZNF37BP, EXD2, STAT1, TLR5, EPB41L2, DEPTOR, RPRD1A, GPHN, IPO9, MACIR, NTM,
SDC2, MAP3K2, LEFTY1, RAD54B, MSH6, CDKN3, ZZZ3, CDC50A, CHM, PLA2G1B, TCEAL4, FZD6, CASD1, GRB14, FERMT1, GATA4, IRS1, EPB41L4B, TANC2, ERO1A, AKT3, UBR5, ACTR2, TUBGCP5, MCM4,
IL1RAPL2, USP22, KLHDC8A, DYNC1I2, RTRAF, SFPQ, ARSJ, FADD, KCNJ8, ADAM12, ALDH6A1, ARMC1, TENM4, PLS3, INTS3, BMAL2, RASA2, UTP3, COL10A1, EHF, ADAMTS5, PKD2, DPYD, ODAM, PTPN4,
GRAMD2B, TCF4, NAA15, NAA50, MAP4K3, DCAF13, ZNF443, ZMYND11, FAM168A, GPSM2, MYH9, SMAD3, VGLL3, PTCD2, TMEM260, MCFD2, RPGRIP1L, UBE2V2, SLC35E1, LRFN3, MSR1, LMO7, HSP90AA1, AK4, SMAD5,
EEA1, MYH4, CTTN, NR6A1, TIMM9, SLC39A9, DST, SLC23A2, SS18, ACVR2A, TMED7, DEK, SETD5, PREPL, IDS, USP32P2, RAP1GDS1, DICER1, ATRX, PPP4R1, IPO7, NR3C2, TSLIG3A, AICDA, LNPEP,
PTPRR

Decreased expression (215):
HBZ, GATA1, SPON2, HBBP1, HLA-G, CPNE7, SPAM1, TUBB1, BSCL2, HAAO, KLF1, KRT9, SLCO4C1, GP9, CADM3, TMT1A, ECH1, PIM2, DVL2, MATN4, HBQ1, HLA-C, RHAG, ADGRG6, GEMIN7,
KIR3DL3, RAB6B, RNF41, LAX1, ALDH1A2, HPS1, CRABP2, KLRD1, YWHAH-AS1, BUD23, TARP, RASIP1, KLRK1, RSPH14, IL33R, KLHDC10, ADM2, SERINC3, ARHGEF5, CDC45, IP6K2, NELL2, ZNF215, RAMP2, SMPDL3B,
PPBP, HEXB, ALAS2, TMEM222, GRM4, ECI1, COX8A, CDK5, PLEKHO2, KDM7A, LTBP4, DIO3, NENF, MMP17, CIB2, SDF2L1, GSTK1, PDZK1IP1, EZH2, HIF3A, CD8B, MEOX1, PPP1R15A, CHAD, CIDEA,
MMP1, CHIA, MPIG6B, BCL2L10, LMAN2, STYXL1, B3GAT3, SULT4A1, ZNF771, CCND3, TBC1D30, GNPDA1, PMEL, CPA2, ZNF467, MAST1, PRKCB, VPS11, HLA-F, S100P, TEX28, UBE2L3, DYNLRB1, CASP1, MYL4,
CD8A, SERPINB6, PODXL2, NMUR1, KLRF1, PLEKHA4, TYR, DDIT4, PTGS1, ZNF212, SIL1, RASSF1, NEUROG3, CTSL, BAG1, YIPF3, RAB35, TAL1, GALNS, ICAM1, RPL13A, MS4A3, TBXT, VWA7, CYP2F1,
CLDN4, MAP3K7, TMEM140, ICAM4, ACTR1A, GYPE, RTF2, PALM, SDF4, MIIP, IFITM1, PSPN, NAB2, PDE1B, ISG20, FANCC, IL5RA, HAGH, YIPF1, PCDHA10, GZMM, H2AC14, KRT2, FRZB, RAE1,
GALR3, GALR2, DNAJC4, ENPEP, PTGS2, ECE2, NT5M, YPEL1, NKG7, TFF1, MAFF, GPR50, LIPF, LCN1, ARR3, GDNF, CACNA1E, SNX6, ZNF280A, ECHDC2, TAC1, TMEM161A, GFRA3, ZNF394, ALDH4A1,
IFI27, AKR7A3, TSC22D1, MTO1, ULBP1, PHGDH, PDE4C, DECR2, MYO1F, ALOXE3, PITPNC1, CISH, TMEM41B, EPHX3, CFAP46, GDF2, MDK, NCBP3, ATP5IF1, GLB1L, LGI2, SPCS3, NTS, FZD8, PIGG,
LOC283683, BPGM, SLC2A9, NUCB1, ANKRD40, COL13A1, VWA5A, COL9A2, DRD2, GNAL, ADAMTS8, ATP6V0C, CAMK1, STX3, ZMYND10
